Gene list: MGS1435 Murine newborn hindleg muscle low gestational protein gestational taurine v cont GSE12730
Species: Mus musculus
Database: Enrichr library SysMyo Muscle Gene Sets
Study: GSE12730
Set type: genes differentially expressed in disease samples or models against controls
Resource: http://sys-myo.rhcloud.com/

Up-regulated or higher (135):
- 1700120K04Rik (RIKEN cDNA 1700120K04 gene)
- 2310033P09Rik (RIKEN cDNA 2310033P09 gene)
- 2500002B13Rik (RIKEN cDNA 2500002B13 gene)
- 2810002D19Rik (RIKEN cDNA 2810002D19 gene)
- 4930579G24Rik (RIKEN cDNA 4930579G24 gene)
- 5830437K03Rik (RIKEN cDNA 5830437K03 gene)
- 9130017K11Rik (RIKEN cDNA 9130017K11 gene)
- Abcb4 (ATP-binding cassette, sub-family B member 4)
- Abhd11os (abhydrolase domain containing 11, opposite strand)
- Actn3 (actinin alpha 3)
- AI661453 (expressed sequence AI661453)
- Aip (aryl-hydrocarbon receptor-interacting protein)
- Ampd3 (adenosine monophosphate deaminase 3)
- Arhgef39 (Rho guanine nucleotide exchange factor 39)
- Arhgef5 (Rho guanine nucleotide exchange factor 5)
- B3galt4 (UDP-Gal:betaGlcNAc beta 1,3-galactosyltransferase, polypeptide 4)
- Barx1 (BarH-like homeobox 1)
- BC089491
- Bpifa5 (BPI fold containing family A, member 5)
- C1qtnf9 (C1q and tumor necrosis factor related protein 9)
- Cacng4 (calcium channel, voltage-dependent, gamma subunit 4)
- Cbl (Cbl proto-oncogene)
- Cds1 (CDP-diacylglycerol synthase 1)
- Cebpg (CCAAT/enhancer binding protein gamma)
- Celsr2 (cadherin, EGF LAG seven-pass G-type receptor 2)
- Ciao1 (cytosolic iron-sulfur protein assembly 1)
- Cldn10 (claudin 10)
- Clic3 (chloride intracellular channel 3)
- Clybl (citrate lyase beta like)
- Cntrob (centrobin, centrosomal BRCA2 interacting protein)
- Cpne8 (copine VIII)
- Cpox (coproporphyrinogen oxidase)
- Ctdspl (CTD small phosphatase like)
- Cypt3 (cysteine-rich perinuclear theca 3)
- Cysrt1 (cysteine rich tail 1)
- Dcpp3 (demilune cell and parotid protein 3)
- Ddi2 (DNA-damage inducible protein 2)
- Dennd11 (DENN domain containing 11)
- Eef1a2 (eukaryotic translation elongation factor 1 alpha 2)
- Efhc1 (EF-hand domain (C-terminal) containing 1)
- Egf (epidermal growth factor)
- Egln3 (egl-9 family hypoxia-inducible factor 3)
- Egr3 (early growth response 3)
- Ets2 (Ets proto-oncogene 2, transcription factor)
- Etv2 (ets variant 2)
- Fgd2 (FYVE, RhoGEF and PH domain containing 2)
- Fgf21 (fibroblast growth factor 21)
- Flt3 (FMS-like tyrosine kinase 3)
- Gabrr2 (gamma-aminobutyric acid type A receptor subunit rho 2)
- Gm11839 (predicted gene 11839)
- Gm15050 (predicted gene 15050)
- Gm28777 (predicted gene 28777)
- Gm6419 (predicted gene 6419)
- Gm9905 (predicted gene 9905)
- Gpr84 (G protein-coupled receptor 84)
- Gtf3c5 (general transcription factor IIIC, polypeptide 5)
- Gtse1 (G two S phase expressed protein 1)
- Hcn2 (hyperpolarization-activated, cyclic nucleotide-gated K+ 2)
- Hsd3b7 (hydroxy-delta-5-steroid dehydrogenase, 3 beta- and steroid delta-isomerase 7)
- Hspa9 (heat shock protein family A (Hsp70) member 9)
- Hspb6 (heat shock protein family B (small) member 6)
- Iars1 (isoleucyl-tRNA synthetase 1)
- Itga2 (integrin alpha 2)
- Itgax (integrin alpha X)
- Itsn2 (intersectin 2)
- Kank3 (KN motif and ankyrin repeat domains 3)
- Kcnj12 (potassium inwardly-rectifying channel, subfamily J, member 12)
- Kctd21 (potassium channel tetramerisation domain containing 21)
- Klf17 (Kruppel-like transcription factor 17)
- Klhl23 (kelch-like 23)
- Klhl8 (kelch-like 8)
- Krt17 (keratin 17)
- Lcmt2 (leucine carboxyl methyltransferase 2)
- Lipk (lipase family member K)
- Lypd6b (LY6/PLAUR domain containing 6B)
- Mamdc4 (MAM domain containing 4)
- Mapk4 (mitogen-activated protein kinase 4)
- Mc3r (melanocortin 3 receptor)
- Mitf (melanogenesis associated transcription factor)
- Mlxipl (MLX interacting protein-like)
- Mmaa (methylmalonic aciduria (cobalamin deficiency) type A)
- Mnmip1 (manchette microtubule inner protein 1)
- Mpl (Mpl proto-oncogene, thrombopoietin receptor)
- Mybpc2 (myosin binding protein C, fast-type)
- Myh1 (myosin, heavy polypeptide 1, skeletal muscle, adult)
- Naa16 (N(alpha)-acetyltransferase 16, NatA auxiliary subunit)
- Noct (nocturnin)
- Pced1b (PC-esterase domain containing 1B)
- Pde5a (phosphodiesterase 5A, cGMP-specific)
- Pdgfb (platelet derived growth factor subunit B)
- Pdha1 (pyruvate dehydrogenase E1 alpha 1)
- Pgm2 (phosphoglucomutase 2)
- Phxr4 (per-hexamer repeat gene 4)
- Pold3 (polymerase (DNA-directed), delta 3, accessory subunit)
- Pptc7 (PTC7 protein phosphatase homolog)
- Prl3d1 (prolactin family 3, subfamily d, member 1)
- Rab7b (RAB7B, member RAS oncogene family)
- Rasip1 (Ras interacting protein 1)
- Rims2 (regulating synaptic membrane exocytosis 2)
- Ripk1 (receptor (TNFRSF)-interacting serine-threonine kinase 1)
- Ripk3 (receptor-interacting serine-threonine kinase 3)
- Rsph6a (radial spoke head 6 homolog A (Chlamydomonas))
- Sap30bpos (SAP30 binding protein, opposite strand)
- Scgb1b27 (secretoglobin, family 1B, member 27)
- Scpep1 (serine carboxypeptidase 1)
- Sdr42e1 (short chain dehydrogenase/reductase family 42E, member 1)
- Sh3bgrl2 (SH3 domain binding glutamic acid-rich protein like 2)
- Slc37a4 (solute carrier family 37 (glucose-6-phosphate transporter), member 4)
- Slc39a5 (solute carrier family 39 (metal ion transporter), member 5)
- Slc9a2 (solute carrier family 9 (sodium/hydrogen exchanger), member 2)
- Sned1 (sushi, nidogen and EGF-like domains 1)
- Sox17 (SRY (sex determining region Y)-box 17)
- Sptbn2 (spectrin beta, non-erythrocytic 2)
- Sstr5 (somatostatin receptor 5)
- Stap2 (signal transducing adaptor family member 2)
- Stard4 (StAR related lipid transfer domain containing 4)
- Stard5 (StAR related lipid transfer domain containing 5)
- Stpg3 (sperm tail PG rich repeat containing 3)
- Syn3 (synapsin III)
- Tacr1 (tachykinin receptor 1)
- Tbx5 (T-box 5)
- Tfap2b (transcription factor AP-2 beta)
- Thap6 (THAP domain containing 6)
- Tmem179 (transmembrane protein 179)
- Tmem61 (transmembrane protein 61)
- Tnfsf9 (tumor necrosis factor (ligand) superfamily, member 9)
- Trpd52l3 (tumor protein D52-like 3)
- Tti1 (TELO2 interacting protein 1)
- U90926 (cDNA sequence U90926)
- Wipf2 (WAS/WASL interacting protein family, member 2)
- Zar1 (zygote arrest 1)
- Zfp526 (zinc finger protein 526)
- Zfp92 (zinc finger protein 92)
- Zhx2 (zinc fingers and homeoboxes 2)
- Zp1 (zona pellucida glycoprotein 1)
